Set: CRCGN017_MCF10A.WT.HP_24H:F22
Species: Homo sapiens
Database: Harmonizome dataset Carcinogenome Chemical Perturbation Carcinogenicity Signatures
Description: methotrexate 99.37 um perturbation at 24 h in MCF10A.WT.HP (Carcinogenome)
Set type: small molecule perturbation
Association: gene-small molecule perturbation associations by differential expression of gene following small molecule perturbation
Measurement: gene expression by L1000 assay

Increased expression (104):
PTGS2, CDPF1, RGS2, STAT5B, DDB2, INPP1, HERC6, CCDC90B, DDTL, LYRM1, MEA1, HBB, IER3, CCNE2, FDXR, SLC25A22, LGALS9C, ABHD11, BAX, APOL6, NDUFA7, LSR, SESN1, IKBKE, MED15,
IFI35, STAP2, CCR5, ACADS, STAT5A, EPHA2, LRP10, TTLL1, SFI1, BCL7C, THAP7, FOS, CDC45, POLD4, HMGXB4, DNAJC4, MPDU1, CIRBP, EPPK1, RBM34, DGCR6L, DDX60, PGAP6, LOC102724023, GMIP,
PSMC3IP, NAGK, SH3GLB2, ATF3, AMDHD2, SERPINE1, GTF2F1, USP18, ST6GALNAC2, SLC9A1, CAMK1, MYL5, ENO2, PCNA, NFKBIL1, YPEL1, DSN1, TLE5, FHIP2B, LMF2, SCAND1, NONO, RRP7A, PPCS, LOXL1,
DUSP3, BTG2, TRMT2A, RFXANK, EDEM1, SH2D1A, SPATA20, JMJD7, SMCO4, LPAR2, PNKP, PAX6, PLEKHO1, DONSON, GALE, SV2A, SMAD3, COCH, DHRS4, CCNE1, DHFR, ABCA7, ABHD14A, THTPA, MYBL2,
CPT1B, HERC5, LSP1, FCHSD2

Decreased expression (148):
CDC20, PLK1, KIF20A, UBE2C, PSRC1, CCNB2, TOP2A, KIF14, CCNB1, PPP2R5E, TLCD3A, TXNDC9, AURKA, CDC25B, MT2A, LBR, SACM1L, NEK2, HMMR, RRS1, CENPE, TXNRD1, FASTKD5, WASHC4, KIF4A,
MT1X, ARID4B, LRPAP1, ASPM, CLPX, HJURP, NCAPD2, RACGAP1, KIF18A, DEPDC1, TWNK, HMGB3, YY1AP1, DLGAP5, WASF3, KIF11, NUFIP1, KIF23, CDC25C, TSEN2, CDCA3, EIF3B, CENPA, HSPA1A, ACAA1,
MTERF3, CCNA2, KPNA2, CUL4A, PIBF1, ZNF516, TTK, AGO2, UPF2, UNC50, PIMREG, KIN, NDUFAF4, ZNF263, NOP16, XPO6, USP6NL, ANKRD28, KIAA0232, TASOR, TATDN2, PUS1, PBK, PRC1, NDC80,
MEMO1, TPST1, CKS2, NUSAP1, CKAP2, ANKRD10, BIRC5, CIAPIN1, CDCA8, GPSM2, TFB2M, BORA, LARP4, TOP2B, REV1, TASOR2, MED17, SAP30, CKS1B, ANKS1A, KHDC4, RUVBL1, EIF5B, RNF4, ZBTB11,
COA7, DPH2, TIMM8A, ELANE, MAEA, STMN1, PARPBP, UBP1, WDR3, HOXA11, FAM53C, DHX29, TACC3, DCAF6, ANAPC1, FNBP4, PNRC2, METTL8, INTS15, NUP93, FBXO5, BBS10, FAM168B, ZFTA, PALS2,
TPX2, CEP55, PLEKHB2, MYC, ARHGAP17, TULP4, ARL5A, CAB39, RPP38, URB2, PMS1, INSIG1, MKI67, SMNDC1, TKT, TFCP2, SS18L2, SHOC2, INTS6, YTHDF3, TCF12, RAB23, PTPN20
